Organism: Homo sapiens
Source: Harmonizome dataset Carcinogenome Chemical Perturbation Carcinogenicity Signatures
Set type: small molecule perturbation
Association: gene-small molecule perturbation associations by differential expression of gene following small molecule perturbation
Measurement: gene expression by L1000 assay

Increased expression (19):
ST3GAL5, ADAM10, WIF1, ABHD6, PRKCH, SPAG4, SYNE2, ADRB2, GET1, MSRA, STARD13, RPP38, RAB31, NOSIP, DCUN1D4, HBA1, TLCD3A, CNRIP1, LIPT1

Decreased expression (17):
DIPK1A, STXBP2, RNF167, GDF15, HMG20B, PUF60, WASHC4, EXOSC4, MSN, SCRIB, SHARPIN, ATP11B, KRT14, ZFTRAF1, FRS3, GJA8, PIK3C2B

Gene list: CRCGN015_MCF10A.WT.HP_24H:N06
naphthalene 11.03 um perturbation at 24 h in MCF10A.WT.HP (Carcinogenome)
